Organism: Homo sapiens
Source: Harmonizome dataset Carcinogenome Chemical Perturbation Carcinogenicity Signatures
Set type: small molecule perturbation
Association: gene-small molecule perturbation associations by differential expression of gene following small molecule perturbation
Measurement: gene expression by L1000 assay

Increased expression (28):
- PPARG (peroxisome proliferator activated receptor gamma)
- CCDC92 (coiled-coil domain containing 92)
- TXNRD1 (thioredoxin reductase 1)
- MEF2C (myocyte enhancer factor 2C)
- FZD1 (frizzled class receptor 1)
- TBX2 (T-box transcription factor 2)
- GRB10 (growth factor receptor bound protein 10)
- HMGA2 (high mobility group AT-hook 2)
- WIF1 (Wnt inhibitory factor 1)
- HDGFL3 (HDGF like 3)
- FGFR4 (fibroblast growth factor receptor 4)
- MYC (MYC proto-oncogene, bHLH transcription factor)
- FOSL1 (FOS like 1, AP-1 transcription factor subunit)
- CTNNAL1 (catenin alpha like 1)
- FHL2 (four and a half LIM domains 2)
- SLC25A13 (solute carrier family 25 member 13)
- PSMD10 (proteasome 26S subunit, non-ATPase 10)
- TSKU (tsukushi, small leucine rich proteoglycan)
- PALM2AKAP2 (PALM2 and AKAP2 fusion)
- VEGFC (vascular endothelial growth factor C)
- BET1 (Bet1 golgi vesicular membrane trafficking protein)
- UCHL1 (ubiquitin C-terminal hydrolase L1)
- RALA (RAS like proto-oncogene A)
- CD34 (CD34 molecule)
- HMOX1 (heme oxygenase 1)
- SCCPDH (saccharopine dehydrogenase (putative))
- ABCA6 (ATP binding cassette subfamily A member 6)
- NETO2 (neuropilin and tolloid like 2)

Decreased expression (31):
- ENOPH1 (enolase-phosphatase 1)
- ANKRD10 (ankyrin repeat domain 10)
- COG7 (component of oligomeric golgi complex 7)
- DDIT4 (DNA damage inducible transcript 4)
- CORO1A (coronin 1A)
- PSIP1 (PC4 and SRSF1 interacting protein 1)
- RAD51C (RAD51 paralog C)
- PRR15L (proline rich 15 like)
- CD320 (CD320 molecule)
- CLEC16A (C-type lectin domain containing 16A)
- SMPDL3B (sphingomyelin phosphodiesterase acid like 3B)
- UBXN2B (UBX domain protein 2B)
- FAIM (Fas apoptotic inhibitory molecule)
- SYNE2 (spectrin repeat containing nuclear envelope protein 2)
- SYBU (syntabulin)
- STAP2 (signal transducing adaptor family member 2)
- HBE1 (hemoglobin subunit epsilon 1)
- HERC6 (HECT and RLD domain containing E3 ubiquitin protein ligase family member 6)
- S100A4 (S100 calcium binding protein A4)
- HSPB1 (heat shock protein family B (small) member 1)
- LITAF (lipopolysaccharide induced TNF factor)
- ASCL1 (achaete-scute family bHLH transcription factor 1)
- SDAD1 (SDA1 domain containing 1)
- LOC102724652 (crystallin alpha A2)
- SIPA1 (signal-induced proliferation-associated 1)
- NBEAL2 (neurobeachin like 2)
- GRWD1 (glutamate rich WD repeat containing 1)
- PPT1 (palmitoyl-protein thioesterase 1)
- CELSR2 (cadherin EGF LAG seven-pass G-type receptor 2)
- DNAJC12 (DnaJ heat shock protein family (Hsp40) member C12)
- ERBB2 (erb-b2 receptor tyrosine kinase 2)

Gene list: CRCGN015_MCF10A.TP53.M_24H:F18
oxymetholone 11.33 um perturbation at 24 h in MCF10A.TP53.M (Carcinogenome)
